Gene list: Genes Down-Regulated In Pons Of 28 Week Old Atxn 1 154Q/2Q KI Mice Treated With ASO Vs Vehicle GSE114674
Species: Homo sapiens
Database: Enrichr library HDSigDB Human 2021
Study: GSE114674
Set type: gene signatures collected for Huntington's disease research
Resource: https://www.hdinhd.org/

Genes (282):
AASS, ABHD16A, ACOT1, ACOT2, ACTR8, ADGRL3, AFG3L2, ALG10, ALG10B, ALOXE3, AMER3, ANAPC5, ANAPC7, ANP32E, APMAP, ARMCX5, ARMCX5-GPRASP2, ASF1B, ATXN1, BAG4, BARHL2, BCLAF1, BEND3, BEX4, BLOC1S6,
BMI1, BRCA1, BTF3L4, BTG3, C1D, CBX4, CBX8, CCDC112, CCND2, CDC23, CDH18, CHDH, CHIC1, CHP2, CIRBP, CMPK2, CNTN6, COL9A2, COMMD3-BMI1, CPSF2, CRYBB3, CWC27, CYP2J2, DDB1, DDX18,
DDX24, DDX42, DDX47, DDX5, DDX60, DGKE, DHX36, DIS3, DKC1, DLL3, DMRTC1, DMRTC1B, DMXL1, DNTTIP2, E2F3, EDA2R, EFHC2, EIF3E, EIF4A2, EIF4B, EIF4ENIF1, ENY2, EPC1, EPC2, ERCC3,
ERCC5, ERGIC3, ERLEC1, ETV3, FAM169A, FAM171B, FBXL5, FBXO11, FBXO17, FBXO6, FYRD1, FYTTD1, GABRR2, GALNT1, GALNT13, GLYR1, GNB5, GPALPP1, GPC5, GPN3, GPR21, GPRASP1, GPRASP2, H3-3A, H3-5,
HFM1, HIRA, HNRNPA1, HNRNPA1L2, HNRNPA1L3, HNRNPD, HNRNPDL, HNRNPH2, HNRNPK, HP1BP3, IKZF5, IL1RAPL1, INAFM2, IRAK1BP1, IST1, ITFG2, KAZALD1, KDM4C, KIAA1755, KLHDC1, KLHL35, KMT5B, KPNA4, LAD1, LRCH2,
LRFN5, LRRC4, LRRC40, LRRC4C, LTA4H, LYSMD3, MACROD1, MAGED1, MAGEE1, MATN1, MATR3, MDGA2, MED24, MED4, MEG8, MEIOSIN, METTL22, MIER3, MIOS, MPG, MRPS9, MSH3, MTIF3, MYBL1, MYL6B,
NAALADL2, NAP1L2, NFE2L3, NFYB, NLGN1, NOL4, NOP14, NOP56, NOP58, NOX4, NR2C2, NUCLEOLIN, ORC3, PCDHB5, PCYOX1, PEX3, PIAS1, PIP5K1A, PITPNB, PLA2G4E, PLA2G5, PLD6, POC1A, POLR2A, POLR2B,
POU3F4, POU6F1, PPP1R3F, PPP2CB, PPP6C, PREPL, PROB1, PRPF40A, PRPF6, PRPSAP2, PTPN20, PUM2, PURB, PWWP3B, QSOX2, RAG1, RANBP17, RBM11, RBM18, RBM3, RBM43, RBMX, RIOK1, RPL22L1, RRM2B,
RSRC1, SCAPER, SCG5, SEH1L, SELENBP1, SERINC1, SF3A3, SF3B2, SFMBT2, SHISA2, SHISA3, SLC30A4, SLC36A2, SLC7A6OS, SMAD1, SNRNP40, SNRPN, SNURF, SPAG6, SPATA7, SPSB3, SRP19, SRP9, SRSF2, SRSF3,
SUMO2, SUMO3, TCEAL1, TCEAL3, TCEAL5, TENM3, TERF2IP, TET2, TFR2, TGIF2, TIPIN, TOP2B, TOX, TRAPPC6B, TRIM23, TRIM33, TRIM7, TSNAX, TSPYL1, TSPYL6, UFD1, USP11, USP7, USPL1, VBP1,
WDR33, WDR5B, ZBTB33, ZBTB41, ZC3H6, ZC3HC1, ZCCHC12, ZCCHC18, ZFAS1, ZFP28, ZFP37, ZFP64, ZFR, ZKSCAN2, ZMYM2, ZMYM5, ZNF205, ZNF22, ZNF239, ZNF251, ZNF267, ZNF354C, ZNF436, ZNF488, ZNF512B,
ZNF606, ZNF639, ZNF836, ZNF841, ZRSR2, ZRSR2P1, ZSCAN21
